# benfluorex-6727

Organism: Homo sapiens
Source: Enrichr library Old CMAP
Set type: genes differentially expressed after treatment with a drug or compound
Resource: http://www.broadinstitute.org/cmap/

Up-regulated or higher (100):
NKX6-1, NOL10, YIPF4, IFNB1, DTNA, PBX2, ATF3, ELN, SLC25A21, XCR1, RIGI, ZC3HAV1, HTR7P1, KCNE2, ACTN2, IGH, OASL, KIF25-AS1, PMAIP1, CACYBP, FCAR, PKNOX1, GATA3, IFI44, LZTS1,
ZFP36, ZNF609, EXOSC1, PVT1, DNALI1, IL32, FOS, LOC100131298, EGR1, PADI4, IFIT3, PTPRB, TNFAIP3, LOC100289109, CXCL8, IFIT1, EXOSC2, IFI27, ICAM4, CAMK2A, CATR1, CAPN3, LOXL3, LILRP2, IFIT2,
NTN1, PCDHB3, UNC93A, ARC, RASAL2, PPP1R15A, ARHGAP22, ACTG2, MTHFR, GNAO1, GALR2, IRF9, COL10A1, LILRA5, SLC7A1, MX2, ALDOB, OAS1, RGS4, SPI1, GPR85, KLHL1, MPPE1, VGLL3, CLIC2,
SYT5, TLR4, DYRK1A, FCGR2B, RFXAP, IRS4, DUSP1, DDIT4, MX1, IL11, TGFB1, TSHR, ATP2B4, LOC55908, ADGRB2, LIPE, CHAC1, TGFBR1, DRD2, CLMN, CDY1, NPY6RP, PDPR, MFAP3L, RUNX1T1

Down-regulated or lower (100):
- ABTB2 (ankyrin repeat and BTB domain containing 2)
- ADAMTSL3 (ADAMTS like 3)
- AGMAT (agmatinase (putative))
- ALG12 (ALG12 alpha-1,6-mannosyltransferase)
- ALPK1 (alpha kinase 1)
- APOLD1 (apolipoprotein L domain containing 1)
- ARHGAP10 (Rho GTPase activating protein 10)
- ASAP1-IT1 (ASAP1 intronic transcript 1)
- BGLAP (bone gamma-carboxyglutamate protein)
- BTBD8 (BTB domain containing 8)
- CATSPERZ (catsper channel auxiliary subunit zeta)
- CBL (Cbl proto-oncogene)
- CBLIF (cobalamin binding intrinsic factor)
- CCNA1 (cyclin A1)
- CD3D (CD3 delta subunit of T-cell receptor complex)
- CDH7 (cadherin 7)
- CEMIP (cell migration inducing hyaluronidase 1)
- CENPO (centromere protein O)
- CLDN15 (claudin 15)
- CTAGE9 (CTAGE family member 9)
- CYP2R1 (cytochrome P450 family 2 subfamily R member 1)
- DKFZP547G183
- DNM3 (dynamin 3)
- EN1 (engrailed homeobox 1)
- EPN3 (epsin 3)
- ERMAP (erythroblast membrane associated protein (Scianna blood group))
- FAAP100 (FA core complex associated protein 100)
- FAM169A (family with sequence similarity 169 member A)
- FAM53B (family with sequence similarity 53 member B)
- FLT4 (fms related receptor tyrosine kinase 4)
- FMO4 (flavin containing dimethylaniline monoxygenase 4)
- FOXRED2 (FAD dependent oxidoreductase domain containing 2)
- FUT1 (fucosyltransferase 1 (H blood group))
- GALNT14 (polypeptide N-acetylgalactosaminyltransferase 14)
- GRAMD1C (GRAM domain containing 1C)
- GRAMD4 (GRAM domain containing 4)
- GREB1L (GREB1 like retinoic acid receptor coactivator)
- HOXA7 (homeobox A7)
- IBA57 (iron-sulfur cluster assembly factor IBA57)
- IFT140 (intraflagellar transport 140)
- INCENP (inner centromere protein)
- JHY (junctional cadherin complex regulator)
- KIAA1549L (KIAA1549 like)
- KRT31 (keratin 31)
- L2HGDH (L-2-hydroxyglutarate dehydrogenase)
- LINC00115 (long independently transcribed non-coding RNA 115)
- LOC100287025
- LOC730101 (uncharacterized LOC730101)
- LRRC37A4P (leucine rich repeat containing 37 member A4, pseudogene)
- MBTPS2 (membrane bound transcription factor peptidase, site 2)
- METTL25B (methyltransferase like 25B)
- MGC12488
- MRNIP (MRN complex interacting protein)
- MTNAP1 (mitochondrial nucleoid associated protein 1)
- NSD1 (nuclear receptor binding SET domain protein 1)
- OR7E156P (olfactory receptor family 7 subfamily E member 156 pseudogene)
- P2RY6 (pyrimidinergic receptor P2Y6)
- PALMD (palmdelphin)
- PARM1 (prostate androgen-regulated mucin-like protein 1)
- PCDH12 (protocadherin 12)
- PCDHGB5 (protocadherin gamma subfamily B, 5)
- PDZK1 (PDZ domain containing 1)
- PLA2G15 (phospholipase A2 group XV)
- PLD3 (phospholipase D family member 3)
- POLL (DNA polymerase lambda)
- POLR1HASP (POLR1H antisense, pseudogene)
- PRPH (peripherin)
- RBL1 (RB transcriptional corepressor like 1)
- RPGRIP1L (RPGRIP1 like)
- RRAGB (Ras related GTP binding B)
- RWDD3 (RWD domain containing 3)
- SARS2 (seryl-tRNA synthetase 2, mitochondrial)
- SCN1B (sodium voltage-gated channel beta subunit 1)
- SECISBP2 (SECIS binding protein 2)
- SLC22A4 (solute carrier family 22 member 4)
- SLC31A2 (solute carrier family 31 member 2)
- SLC35C1 (solute carrier family 35 member C1)
- SLC3A1 (solute carrier family 3 member 1)
- SPEG (striated muscle enriched protein kinase)
- SPIDR (scaffold protein involved in DNA repair)
- ST6GALNAC2 (ST6 N-acetylgalactosaminide alpha-2,6-sialyltransferase 2)
- SYTL2 (synaptotagmin like 2)
- TENM4 (teneurin transmembrane protein 4)
- TGFBRAP1 (transforming growth factor beta receptor associated protein 1)
- THBS3 (thrombospondin 3)
- TRIM25 (tripartite motif containing 25)
- TRPV1 (transient receptor potential cation channel subfamily V member 1)
- UNKL (unk like zinc finger)
- VGF (VGF nerve growth factor inducible)
- WDR18 (WD repeat domain 18)
- YPEL1 (yippee like 1)
- ZNF10 (zinc finger protein 10)
- ZNF205 (zinc finger protein 205)
- ZNF232 (zinc finger protein 232)
- ZNF37BP (zinc finger protein 37B, pseudogene)
- ZNF442 (zinc finger protein 442)
- ZNF571 (zinc finger protein 571)
- ZNF778 (zinc finger protein 778)
- ZNHIT2 (zinc finger HIT-type containing 2)
- ZXDB (zinc finger X-linked duplicated B)
